Gene set: CRCGN013_HEPG2_24H:H16
Species: Homo sapiens
Database: Harmonizome dataset Carcinogenome Chemical Perturbation Carcinogenicity Signatures
Description: nifedipine 5.0 um perturbation at 24 h in HEPG2 (Carcinogenome)
Set type: small molecule perturbation
Association: gene-small molecule perturbation associations by differential expression of gene following small molecule perturbation
Measurement: gene expression by L1000 assay

Increased expression (25):
P4HTM, LCN2, IKBKE, CGRRF1, RPL39L, CHN1, SNAP25, PNKP, CHMP6, GNAI1, INPP4B, MOK, PACSIN3, TIMP2, MYLK, C2CD2, AMDHD2, PLSCR3, NOTCH1, HDAC2, RRP12, HLA-DRA, EVL, SSBP2, DYRK3

Decreased expression (23):
- GNAS (GNAS complex locus)
- ZNF586 (zinc finger protein 586)
- FGFR4 (fibroblast growth factor receptor 4)
- PCNA (proliferating cell nuclear antigen)
- TARBP1 (tRNA guanosine 2 -O-methyltransferase TARBP1)
- ISOC1 (isochorismatase domain containing 1)
- IARS2 (isoleucyl-tRNA synthetase 2, mitochondrial)
- NT5DC2 (5'-nucleotidase domain containing 2)
- OXA1L (OXA1L mitochondrial inner membrane insertase)
- RGS2 (regulator of G protein signaling 2)
- DERA (deoxyribose-phosphate aldolase)
- PKIG (cAMP-dependent protein kinase inhibitor gamma)
- CCNB2 (cyclin B2)
- SLC7A5 (solute carrier family 7 member 5)
- EGF (epidermal growth factor)
- CNDP2 (carnosine dipeptidase 2)
- ST6GALNAC2 (ST6 N-acetylgalactosaminide alpha-2,6-sialyltransferase 2)
- GOLT1B (golgi transport 1B)
- SUPV3L1 (Suv3 like RNA helicase)
- BLCAP (BLCAP apoptosis inducing factor)
- ADI1 (acireductone dioxygenase 1)
- TCERG1 (transcription elongation regulator 1)
- WDR33 (WD repeat domain 33)
